Organism: Homo sapiens
Source: Enrichr library LINCS L1000 Chem Pert
Set type: genes differentially expressed after treatment with a drug or compound
Resource: https://clue.io/

Up-regulated or higher (146):
- ABCC3 (ATP binding cassette subfamily C member 3)
- ABCG1 (ATP binding cassette subfamily G member 1)
- ACP3 (acid phosphatase 3)
- ADGRG6 (adhesion G protein-coupled receptor G6)
- ADIRF (adipogenesis regulatory factor)
- ANGPTL2 (angiopoietin like 2)
- ANK3 (ankyrin 3)
- ANKRD36B (ankyrin repeat domain 36B)
- ANXA4 (annexin A4)
- AREG (amphiregulin)
- ASPN (asporin)
- ASS1 (argininosuccinate synthase 1)
- BCL11A (BCL11 transcription factor A)
- C14orf132 (chromosome 14 open reading frame 132)
- CAMK2N1 (calcium/calmodulin dependent protein kinase II inhibitor 1)
- CAMLG (calcium modulating ligand)
- CCNB1IP1 (cyclin B1 interacting protein 1)
- CCNG2 (cyclin G2)
- CD302 (CD302 molecule)
- CDC25B (cell division cycle 25B)
- CDC42EP3 (CDC42 effector protein 3)
- CDK19 (cyclin dependent kinase 19)
- CHI3L1 (chitinase 3 like 1)
- CHN2 (chimerin 2)
- CHST1 (carbohydrate sulfotransferase 1)
- CIRBP (cold inducible RNA binding protein)
- CLDN8 (claudin 8)
- CLEC2B (C-type lectin domain family 2 member B)
- COL6A1 (collagen type VI alpha 1 chain)
- COLEC11 (collectin subfamily member 11)
- COX7A1 (cytochrome c oxidase subunit 7A1)
- CPSF1 (cleavage and polyadenylation specific factor 1)
- CRABP1 (cellular retinoic acid binding protein 1)
- CXADR (CXADR cell adhesion molecule)
- CYP26B1 (cytochrome P450 family 26 subfamily B member 1)
- DIAPH2 (diaphanous related formin 2)
- DIXDC1 (DIX domain containing 1)
- DLK1 (delta like non-canonical Notch ligand 1)
- DOCK4 (dedicator of cytokinesis 4)
- DUSP4 (dual specificity phosphatase 4)
- EFEMP1 (EGF-like fibulin extracellular matrix protein 1)
- EFNA1 (ephrin A1)
- EIF3D (eukaryotic translation initiation factor 3 subunit D)
- EIF3H (eukaryotic translation initiation factor 3 subunit H)
- EMP1 (epithelial membrane protein 1)
- ENC1 (ectodermal-neural cortex 1)
- EPB41L4B (erythrocyte membrane protein band 4.1 like 4B)
- ETV1 (ETS variant transcription factor 1)
- F13A1 (coagulation factor XIII A chain)
- F2R (coagulation factor II thrombin receptor)
- F2RL1 (F2R like trypsin receptor 1)
- FAM8A1 (family with sequence similarity 8 member A1)
- FGFR2 (fibroblast growth factor receptor 2)
- FNBP1 (formin binding protein 1)
- FOSB (FosB proto-oncogene, AP-1 transcription factor subunit)
- FXR1 (FMR1 autosomal homolog 1)
- FXYD2 (FXYD domain containing ion transport regulator 2)
- GNAI1 (G protein subunit alpha i1)
- GPNMB (glycoprotein nmb)
- GPR37 (G protein-coupled receptor 37)
- GSE1 (Gse1 coiled-coil protein)
- GSN (gelsolin)
- GSTZ1 (glutathione S-transferase zeta 1)
- HMGA1 (high mobility group AT-hook 1)
- HOXD1 (homeobox D1)
- HS2ST1 (heparan sulfate 2-O-sulfotransferase 1)
- HSD17B11 (hydroxysteroid 17-beta dehydrogenase 11)
- HSD17B2 (hydroxysteroid 17-beta dehydrogenase 2)
- IDS (iduronate 2-sulfatase)
- IFI16 (interferon gamma inducible protein 16)
- IGBP1 (immunoglobulin binding protein 1)
- IGF2BP3 (insulin like growth factor 2 mRNA binding protein 3)
- IGFBP1 (insulin like growth factor binding protein 1)
- IQCK (IQ motif containing K)
- IRS1 (insulin receptor substrate 1)
- IRS2 (insulin receptor substrate 2)
- JAG1 (jagged canonical Notch ligand 1)
- KLHL21 (kelch like family member 21)
- KRT23 (keratin 23)
- LETMD1 (LETM1 domain containing 1)
- LIMS1 (LIM zinc finger domain containing 1)
- LPAR6 (lysophosphatidic acid receptor 6)
- LYRM1 (LYR motif containing 1)
- MAFF (MAF bZIP transcription factor F)
- ME3 (malic enzyme 3)
- MXRA7 (matrix remodeling associated 7)
- N4BP2L1 (NEDD4 binding protein 2 like 1)
- NCK2 (NCK adaptor protein 2)
- NCOA3 (nuclear receptor coactivator 3)
- NMRK1 (nicotinamide riboside kinase 1)
- NMU (neuromedin U)
- NPIPB3 (nuclear pore complex interacting protein family member B3)
- NPTX2 (neuronal pentraxin 2)
- NR4A2 (nuclear receptor subfamily 4 group A member 2)
- NT5E (5'-nucleotidase ecto)
- OLA1 (Obg like ATPase 1)
- OSBPL3 (oxysterol binding protein like 3)
- PDE9A (phosphodiesterase 9A)
- PERP (p53 apoptosis effector related to PMP22)
- PLA2G2A (phospholipase A2 group IIA)
- PLCB1 (phospholipase C beta 1)
- PLCG2 (phospholipase C gamma 2)
- PLD1 (phospholipase D1)
- PPP3CA (protein phosphatase 3 catalytic subunit alpha)
- PROM1 (prominin 1)
- QARS
- RAB40B (RAB40B, member RAS oncogene family)
- RALGDS (ral guanine nucleotide dissociation stimulator)
- RANBP9 (RAN binding protein 9)
- RBBP6 (RB binding protein 6, ubiquitin ligase)
- RBPJ (recombination signal binding protein for immunoglobulin kappa J region)
- RGCC (regulator of cell cycle)
- RGS10 (regulator of G protein signaling 10)
- RNF44 (ring finger protein 44)
- SAT1 (spermidine/spermine N1-acetyltransferase 1)
- SELENOP (selenoprotein P)
- SEMA3C (semaphorin 3C)
- SFXN3 (sideroflexin 3)
- SLC1A1 (solute carrier family 1 member 1)
- SLC38A2 (solute carrier family 38 member 2)
- SLC6A8 (solute carrier family 6 member 8)
- SNHG32 (small nucleolar RNA host gene 32)
- SOD2 (superoxide dismutase 2)
- SOX4 (SRY-box transcription factor 4)
- SOX9 (SRY-box transcription factor 9)
- SQOR (sulfide quinone oxidoreductase)
- ST13 (ST13 Hsp70 interacting protein)
- ST18 (ST18 C2H2C-type zinc finger transcription factor)
- STAB1 (stabilin 1)
- STON1 (stonin 1)
- STX1A (syntaxin 1A)
- TBC1D8 (TBC1 domain family member 8)
- TFPI (tissue factor pathway inhibitor)
- TMSB15A (thymosin beta 15A)
- TMX4 (thioredoxin related transmembrane protein 4)
- TPP1 (tripeptidyl peptidase 1)
- TTC3 (tetratricopeptide repeat domain 3)
- TUT7 (terminal uridylyl transferase 7)
- VAT1 (vesicle amine transport 1)
- VCAN (versican)
- VNN1 (vanin 1)
- VSIG4 (V-set and immunoglobulin domain containing 4)
- WDR13 (WD repeat domain 13)
- WFDC1 (WAP four-disulfide core domain 1)
- ZNF277 (zinc finger protein 277)
- ZNF292 (zinc finger protein 292)

Down-regulated or lower (125):
AARS1, ABCD3, ADM, AKR1B10, AKR1C3, ALDH1A1, ALDH3A1, ASNS, ASPH, ATP1B1, ATP5MC1, BNIP3, BST2, CCL19, CCND3, CCNE2, CD320, CD36, CDC25A, CDC6, CDH2, CKAP4, CLU, CNN3, CSRP2,
CTPS1, CTSZ, CYB5A, CYP51A1, DDIT4, DHCR24, DHCR7, DTL, EDEM1, EIF4EBP1, EIF4G1, EIF5A, ELAVL1, EPB41L3, ESR1, FANCI, FEN1, FKBP14, FOLR1, G3BP1, GATM, GBP1, GCLM, GINS2, GSTP1,
GSTT1, HMGCS1, HSPB8, IDH1, IDI1, IFI27, IFRD2, IGHM, IGKC, IGL, INSIG1, JCHAIN, KCNJ16, KIAA0485, KRT7, LEF1, LRRC59, MARS1, MCM10, MCM2, MCM3, MCM5, MLEC, MLLT11, MSMO1,
MTHFD2, MYCBP, NAT1, NME1, NME4, NUP98, PCLAF, PCNA, PDIA4, PEX11A, PHB1, PHGDH, PIR, PLAC8, POLE2, POP5, PPP1R3C, PSAT1, RAB5IF, RCAN1, RFC2, RPN2, SCGB2A1, SCGB2A2, SEL1L3,
SLC1A4, SLC25A13, SLC7A11, SNRNP25, SPP1, SQLE, SRM, SRSF1, STAT1, STRA13, STXBP6, SUV39H1, TAGLN, TFF3, TIMELESS, TIMM8B, TMEM255A, TMEM47, TRIM16, TUBG1, TXNRD1, TYMS, XBP1, YARS1, ZWINT

Set: LJP006 HS578T 24H-GSK-2126458-0.37
